Gene list: Tr1 Tneg Leishmania Donovani-Infected GSE139933 3
Species: Mus musculus
Database: Enrichr library RNAseq Automatic GEO Signatures Mouse
Study: GSE139933
Set type: genes differentially expressed between conditions of a GEO RNA-seq study

Up-regulated or higher (250):
Abi2, Adam10, Adam19, Adap1, Adora2a, Ahcyl1, Alcam, Angptl2, Ankrd28, Anxa2, Apaf1, Atp10a, Atp2b4, Atxn1, Atxn7l1, AU040320, B4galnt4, B4galt5, Baz1a, Bcat1, Bcl2a1d, Bcl6, Bhlhe40, Camk2d, Carnmt1,
Casp4, Ccdc50, Ccl3, Ccl4, Ccl5, Ccr5, Cd3g, Cd44, Cd83, Cd84, Cdc42se1, Cdk5r1, Cebpa, Cemip2, Cers4, Chst2, Cited2, Coro2a, Crtam, Csnk1g3, Ctla4, Ctsb, Cxcr3, Cxcr6, Cyfip1,
Dipk2a, Dop1b, Dtx3, Dusp14, Dusp4, Eaf1, Ece1, Eea1, Efhd2, Egr2, Egr4, Ell2, Etv6, Fam43a, Fancf, Farp1, Fbxl17, Fbxw8, Fryl, Furin, Gabarapl1, Rgs16, Gem, Gfod1, Gls2,
Gna13, Gnaq, Gng2, Gnptab, Gpm6b, Gpr68, Gprin3, Gramd1b, Gtf2a1, Gzmb, Heg1, Hif1a, Hipk1, Hk2, Hmox1, Hnrnpll, Cpd, Hook3, Hopx, Dap, Icos, Id2, Ifih1, Ifng, Ikzf2,
Il10, Il18r1, Il18rap, Il1r2, Il21, Il2rb, Inpp4b, Irag2, Itgav, Itgb1, Itm2b, Itm2c, Jarid2, Elk3, Kcnk5, Kcnn4, Klf10, Klf6, Lag3, Lancl3, Lbh, Lilrb4a, Lilrb4b, Lmnb1, Maf,
Map3k5, Mapkapk2, Mboat1, Mdfic, Midn, Mif4gd, Mmd, Mpp7, Mpzl3, Mrpl33, Msi2, Myo1c, Ncs1, Nek6, Nek7, Nfil3, Nfkbiz, Nkg7, Nr4a2, Nrn1, Nrp1, Nsmaf, Nsmf, Nudt5, Odc1,
Ogt, Osbpl3, Ostf1, Oxsr1, Pdcd1, Pdcd1lg2, Pde11a, Pear1, Penk, Perp, Phactr2, Phlda1, Picalm, Plagl1, Plek, Plscr1, Pou2f2, Ppfibp1, Prdm1, Prelid2, Prkca, Prkcb, Prr13, Ptger2, Ptpn13,
Ptpn4, Ptprj, Rab11fip1, Rab11fip4, Rab4b, Rabgap1l, Rassf5, Rbpj, Rgs1, Rgs3, Rnf128, Rnf216, Rora, RP23-220F20.2, Runx1, Runx2, Ryk, S100a11, Sack1g, Sema7a, Septin9, Serpinb6b, Sh3rf1, Shld1, Slamf6,
Slamf7, Slc13a3, Slc25a19, Slfn10, Smim3, Smox, Spn, Srxn1, Stat4, Stk39, Stx11, Stxbp5, Sytl3, Tank, Tbc1d4, Tchp, Tet2, Tiam1, Tigit, Tjp2, Tmem65, Tnfrsf4, Tnfsf11, Tnfsf14, Tnfsf8,
Tnip3, Tox, Tpm4, Trdc, Trib1, Trim35, Trim8, Trps1, Tspan5, Ttc39b, Ttc39c, Ubash3b, Ubb, Ubxn2a, Utrn, Vps54, Xcl1, Ybx3, Zbtb1, Zbtb32, Zeb2, Zfp703, Zfp827, Zfp831, Zyx

Down-regulated or lower (250):
Acsl3, Actn1, ADSS, Ahcyl2, AIM1, Akr1c18, Ankrd50, Arhgap29, Arhgef11, Arid5a, Arl5c, Atp11b, Atp1b1, Atp1b2, Bach2, Baiap2, Basp1, Baz2b, BC094916, Bcl2l11, Bcl9l, Bltp1, Calhm6, Card11, Ccr7,
Cd24a, Cd27, Cd274, Cd69, Cd74, Cd79a, Cd8b1, Cdc42se2, Cflar, Cgas, Chst15, Ckb, Clic4, Cnksr3, Cnn3, Ccr4, Cox7a2l, Cyfip2, Cyth1, Dennd3, Dgkd, Dok2, Ecm1, Eeig1, Eif2b4,
Epb41, Esyt1, Ets2, Ezh2, Ezr, F2r, Fam117a, Fmnl3, Fnip1, Fpgs, Frat2, Frmd4b, Frmd6, Gbp2, Gbp3, Gbp4, Gbp5, Gbp6, Gbp7, Gbp8, Gbp9, Gimap4, Gimap9, Glul, Gm12185,
Gpr183, Grap, Grap2, Gvin4, H2-T22, Hnrnpc, Hs3st3b1, Ifi203, Ifi208, Ifi209, Ifi47, Ifngr2, Igf2r, Ighg3, Igkc, Igkv1-117, Iglc1, Igtp, Iigp1, Il4ra, Il7r, Impdh2, Ipcef1, Irak3, Irf1,
Irgm1, Itga5, Itga6, Itk, Itm2a, Jup, Kdm2b, Klf2, Klhl6, Kmt2e, Kremen1, Lad1, Lbr, Lef1, Lfng, Lipg, Lrrfip1, Ly6c1, Ly6e, Map3k3, Map4k4, Mapk14, Mgat4a, Mical3, Mink1,
Mrpl30, Ms4a6b, Mtss1, Myb, Myo10, Ncoa4, Ndrg1, Nefh, Neurl3, Npc2, Oat, Osbpl9, Otud1, P2ry10, P2ry10b, Pag1, Pdlim1, Pdlim4, Pgd, Phgdh, Phip, Pitpnc1, Plekha1, Plxnd1, Ppp2r5a,
Prag1, Prkci, Prkd3, Tns1, Qser1, Rabac1, Ranbp10, Rasa3, Rgl1, Rgmb, Rgs10, Rnf122, Rnf213, Rpl10, Rpl26, Rpl3, Rpl35a, Rpl36a, Rpl39-ps1, Rpl8, Rpl9, Rplp0, Rplp1, Rplp2, Rps15,
Rps15a, Rps16-ps2, Rps20, Rps21, Rps23, Rps24, Rps27, Rps28, Rps29, Rps4x, Rps7, Rps9, Rras2, Satb1, Scml4, Sell, Selp, Selplg, Sesn3, Sft2d2, Sipa1l3, Ski, Slc27a4, Slfn1, Smap2,
Spsb1, Sptan1, Ssh2, Stambpl1, Stat1, Stk17b, Stk26, Stk4, Swap70, Tacc2, Tap1, Tapbp, Tapbpl, Tcf7, Tesc, Tgtp1, Tgtp2, Tle1, Tmcc3, Tmem131l, Tmem229b, Tmem71, Tnfrsf23, Tnfrsf26, Tpt1-ps3,
Trat1, Tspan9, Ttc28, Ttc7, Ttyh3, Tut4, Ube2h, Ugcg, Uqcrfs1, Usp28, Usp48, Vat1, Vipr1, Vps26a, Wdr26, Wdtc1, Zdhhc8, Zfp281, Zfp36l2, Zfp53, Zfp592, Zmiz1, Znrf1, Znrf2, Znrf3
